Organism: Homo sapiens
Source: Harmonizome dataset LINCS L1000 CMAP CRISPR Knockout Consensus Signatures
Set type: gene perturbation
Association: gene-gene associations by differential expression of gene A following perturbation of gene B
Measurement: gene expression by L1000 assay

Increased expression (250):
SFRP1, CD36, ASPN, IFI6, MGP, SPARCL1, RXYLT1, GGH, IFI44, FABP1, ARID4A, FABP4, SLC26A3, HK1, ABCA8, SRPX, DCN, TSPAN7, SFRP4, AKR7A2, IQGAP2, COL15A1, MARCKS, CD59, ACP5,
HS2ST1, SERPINF1, IGF1, EGR2, DMAC2L, POSTN, CNN3, PEG3, ISG15, SPTSSA, SNAI2, RNASE6, PCK1, RUFY3, PTGIS, LPAR6, ACTA2, LCP1, CCND2, NUDT9, GOLGA8A, PLN, MMD, CEACAM1, LUM,
SORBS1, ADO, SLC26A2, HEPH, ADH1B, LGALS13, OAT, IFI44L, MDFIC, CHN2, BTG3, ZG16, TAGLN, KRT23, ASPH, ELOVL5, MAFB, TPD52, F2RL1, DUSP11, PDLIM3, CTSK, PSMD10, OSTM1, COL14A1,
CYTL1, CA4, NFATC3, GIMAP6, PLAT, CTSS, EDNRB, PLA2G2A, PDZRN3, ST6GAL1, LYPLA1, SPINK1, UGT2B28, MAF, CGRRF1, GAS2, AGPAT5, TMSB15A, UGP2, ATP6V1D, MAD2L1, CD93, IMPA1, FKBP1B, ACSL5,
EPB41L4B, DMD, HERPUD1, MFAP5, ADH1C, ARL4A, PLIN2, COMMD8, CD52, MAPK6, ENPP1, CCNA2, MREG, RGS1, P2RY14, FBLN1, ETNK1, GAS7, COL3A1, ACKR1, LGALS3, C2CD5, TMEM70, CES1, SELENOF,
SELL, SLC19A2, DACT1, CAV1, UBL3, EGR3, KLF10, GLOD4, MMP11, STK10, CILP, UGT2B17, CHP2, TFRC, CDH5, PEX2, MX1, SPARC, GNA11, RNF144A, GCG, EVI2A, PLXNC1, ARHGAP15, AKR1B10,
ADGRF5, SEC23A, CEL, CADM1, PAPSS1, TDP2, SAMSN1, NDP, AP1AR, RPA3, DCK, DDX60, STARD13, S100A10, CRABP1, IFI30, COL11A1, MOB4, ACSL3, CAPZA2, VPS26A, MYO1B, EIF5A, CTSC, PTP4A1,
S100B, TMX1, PDLIM4, UFL1, DYNLL1, HNMT, DNASE1L3, PRIM1, CD200, ATP6V1H, FABP5, CPVL, ALDH1A2, HPGD, THBS1, GAS1, BAG2, UBE2E3, CYTIP, ACTG2, SELENOP, RSAD2, MEP1A, RIOX2, RFK,
ARL6IP1, STAP2, ARL5A, ACSL4, FASTKD1, RARRES2, CCL8, PDLIM1, LYVE1, FCGBP, LY96, PID1, TMEM14B, MICAL2, ADIPOQ, NID1, SNRPG, LAPTM4B, SLC20A1, ISLR, CCL21, TRMT13, LSM5, TMEM158, MIR22HG,
RARRES1, UCHL3, LEF1, CEP15, CLCA1, RAMP1, CCNB1, MS4A12, LRRC15, CLDN8, DLGAP5, MT1E, GTF2B, TMEM106B, ARHGEF40, REC8, APOBEC3B, UBA2, NBPF10, HEY1, GCH1, WTAP, SKP1, CD53, PDLIM5

Decreased expression (250):
CHAC1, IPO13, MAP7, SSBP2, AUTS2, SPRR3, FBN2, BTF3P11, HOXC10, GALNT14, KCNJ15, TIMM22, TRIM29, CST7, CLU, KRT6A, PITX1, TXLNA, CD9, FIS1, CDH6, KRT13, MSLN, CASP7, HSPB1,
TRIP6, SLPI, FOLR1, KBTBD11, SLC38A1, SLC7A11, COG7, KCNJ16, EMX2, ROGDI, SLC2A1, CSTA, BMP4, P3H2, PTK2, NPAS2, PRUNE2, MS4A3, PHIP, S100P, POU2AF1, ASNS, CEMIP, ADAMTS1, MAL,
SLC17A3, IGFBP2, COXFA4L2, NDRG1, S100A9, AHNAK2, CA12, GPRC5A, PAX5, VPREB1, BCR, TLE5, COL9A2, COPS7A, SLCO4C1, TLE4, PRKCA, ACIN1, HMG20B, RETREG1, MAP1A, PXDN, BBOX1, PCDH9, PDZK1IP1,
DENND3, S100A8, FLRT3, IDO1, BMP2, BHLHE41, ALCAM, CD79B, CBS, SLC14A1, CTBP2, NLGN1, ITGB4, STC2, SERPINB4, SLC2A5, NKG7, PRTN3, PKP4, CD81, CDK14, PBX1, CASK, CALB1, TGFA,
SLCO1B3, IGSF1, UBA1, BMP7, FBXO11, WBP2, EHD3, LARP6, ALDH3B1, TBL1X, LIMCH1, PPP2R3A, SPRR2B, IGFBP6, ELANE, ZNF395, BDNF, SERPINB3, HBD, PDZK1, ZDHHC11, SYNGR2, GAB2, IGLL1, FXYD2,
CBX4, SPRR1B, ARID1A, PRKD2, CDR2L, CD19, PERP, PLCB1, DENND5A, YBX3, SHB, SLC48A1, SEL1L3, S100A12, SIX1, NNMT, TESC, GPC4, MALL, TNFSF10, SIRT3, EPB41L1, PTHLH, DSG3, MID1IP1,
FAM107A, VLDLR, NASP, ZHX2, PPP1R3C, CA9, PF4, MTCL1, CTSE, TGM2, CREB5, PSCA, ORAI3, ADAM10, TLK2, ZFHX3, BMP6, SCEL, ZNF274, ALDH8A1, XPO7, TPD52L1, MNDA, PTPN13, UQCRH,
SALL1, BCL7A, CSF3R, WNT5A, ZMYND8, OXTR, CAPNS1, NEBL, LRIG1, BPGM, AZU1, PNMA2, BHMT, HAVCR1, FTSJ3, MAZ, TRIM16, EPS8L2, MET, MYRF, TUBB2A, DNAJC2, RABEP2, BCL2L1, MNAT1,
PKM, APOL2, FPR1, PTK2B, RPRD2, MZB1, BAZ1B, RHCG, PRRG1, ZNF337, SERPINB2, SLC34A2, IRX5, RRBP1, SLC6A8, ITPKC, NME4, CLIP3, KDM5D, ATP9A, WWC1, BASP1, IL15, TFPI2, IRAG2,
DOK5, BLVRB, SYT1, TACC2, PKD2, P4HB, RNH1, KRT6B, RBM38, PPL, MAP4, RNASE2, ASCL1, HIP1, ILRUN, TSPAN1, STX1A, CXCL5, DLK1, NME3, LONP1, SPRR1A, SIM2, VAMP1, ADM

Gene list: ADCY1
adenylate cyclase 1 (brain). This gene encodes a member of the of adenylate cyclase gene family that is primarily expressed in the brain. This protein is regulated by calcium/calmodulin concentration and may be involved in brain development. Alternate splicing results in multiple transcript variants. [provided by RefSeq, Aug 2013] (NCBI Entrez Gene Database, 107)
Link: https://ncbi.nlm.nih.gov/gene/107
